# SHROOM3

Organism: Homo sapiens
Source: Harmonizome dataset LINCS L1000 CMAP CRISPR Knockout Consensus Signatures
Set type: gene perturbation
Association: gene-gene associations by differential expression of gene A following perturbation of gene B
Measurement: gene expression by L1000 assay

shroom family member 3. This gene encodes a PDZ-domain-containing protein that belongs to a family of Shroom-related proteins. This protein may be involved in regulating cell shape in certain tissues. A similar protein in mice is required for proper neurulation. [provided by RefSeq, Jan 2011] (NCBI Entrez Gene Database, 57619)

Increased expression (250):
USP7, SYNGR3, NEFH, FABP4, NID1, CFD, RGS5, SPARCL1, ACKR3, TGFBR3, ADH1B, TFF3, SRPX, EEF1A2, CXCL14, FABP1, PLA2G2A, CD93, ISG15, SORBS1, COLEC12, ABCA8, IGF2BP3, CD36, GPM6B,
PDGFD, COL15A1, COL14A1, ACTG2, MGLL, HERC5, LAMA4, SELENOP, FILIP1L, A2M, PDGFRL, DMD, HEPH, FRZB, PTPRN2, DLK1, L1CAM, PCK1, CFH, CPE, REEP1, MX2, FCGBP, CX3CR1, DCN,
RTN2, MEN1, OLFM1, ANK2, DPYSL3, KRT20, COL3A1, MECOM, GPC3, AQP1, EPB41L3, MYH11, FGFR1, FGFR3, COL6A2, MFAP2, SEMA6A, MX1, IGF1, CD302, SLC6A8, RET, GREM1, TFF1, SCUBE2,
FZD10, TFPI, PLP1, BEX1, TPD52, MFAP4, TMEM176B, OGN, CHGB, PCSK1, VWF, RCAN2, SLC39A14, AOC3, SEZ6L2, MARCKS, MATN2, AGTR1, TRIM36, PLTP, ITSN1, HSD17B2, NR2F1, NRCAM, ITIH5,
CBX1, RAPGEF5, SPARC, FBLN1, ZNF423, STK10, FNBP1, TPPP3, PDGFRA, MSX1, S100B, WFDC1, ARHGEF40, MANSC1, APOLD1, MMD, PIR, PCSK5, CPT1A, CDH5, UGT2B17, F13A1, ANKS1A, THBS4, FZD5,
COL4A5, RTN1, JAM3, PBLD, CD99, TWIST1, SLIT2, CDH1, MTUS1, HBB, SNX11, LGALS4, ADIRF, ASPN, SST, STMN2, MMP2, F2RL1, NFASC, HNRNPA3, MEP1A, PLSCR4, GAL, SYNM, QPRT,
GOLGA8H, RPS6KA5, AQP3, ATP1A2, TRIM14, APOB, CASP10, TSPAN7, PGAM1, FBLN2, SI, LYVE1, SPINK1, PDLIM3, TUBB2B, FOXN3, PSAT1, GCH1, COQ8A, REG3A, SLC20A1, PLLP, FXYD6, PDZRN3, CGA,
LAMP5, ZEB1, OSR2, MDK, PLEKHA5, FOXF1, PLN, LPAR1, PLAT, TYRP1, HOXB6, COL5A2, AKR1C1, ECM2, CHRDL1, TCIM, DCHS1, PPARG, SOX17, TMSB15A, IKBKB, ZDHHC11, BCAS1, SEPTIN10, ZFPM2,
PCSK6, ALDOB, ENPEP, CHEK2, DAAM2, SNX7, PTCH1, RNASET2, KDM5D, NLGN4X, SYBU, POGLUT2, STON1, CILP, EDNRA, ACOT7, TAC1, MPDZ, SULT1A1, PCDH17, FERMT2, LAMB1, HYOU1, COL6A1, EGLN3,
NECTIN3, MFAP5, PCOLCE, HILPDA, UGT2B15, INA, CRIP1, LAMA5, LPCAT1, CPS1, SUB1, HPGD, NTRK2, C14orf132, CHST1, PRKDC, PDE2A, NETO2, MUC2, KLHL23, GAS2, KANK2, VPS35, SH2B3, ADGRG2

Decreased expression (250):
ZDHHC6, KRT7, LCN2, CSTA, LTF, CXCL13, CHI3L1, TACSTD2, KRT14, S100A9, IKBKE, PLAAT4, CA12, CXCL8, PDZK1IP1, H1-0, MET, KRT17, TNFSF10, LBH, CXCL9, GABRP, S100A8, MMP7, CCNB1IP1,
SERPINB2, TNFRSF12A, CAPG, TIMM22, GAPDH, SMURF2, SCEL, SLPI, TSC22D1, KRT15, CITED2, MXRA7, CXCL10, MAMLD1, NPC2, SIRT3, KRT6A, ZBTB18, SC5D, CLDN4, CRYAB, IL1RN, MMP9, EREG, NUPR1,
SLC4A1, MS4A3, PLK2, S100A2, CSRP3, RAD23B, ZBED2, SOX9, KLK10, SPRR1B, KRT5, IGLL1, GALNT3, SELL, AIM2, TGFA, TCL1A, TGM2, PLAUR, KRT16, LTA4H, ENC1, CYBB, CD9, GZMK,
ANXA3, CST7, RIT1, VAMP8, PLAU, DDIT3, TNIK, MPO, TPD52L1, RNF167, CHIT1, KLHL24, GSTP1, ARPP19, TSPOAP1, INHBA, KRT6B, DUSP10, COX7A2L, TRIP6, CD2, CLDN10, IL2RG, KRT19, BPIFA1,
CTSD, PPP1R15A, CYP1B1, GALNT14, CXCL1, GNAS, ACP5, CTSB, CD3D, ODC1, CEACAM8, DEFB1, SPRR3, FXYD2, HBD, PDGFC, IDO1, SAT1, GRWD1, CEMIP, CD38, BCL11A, CD48, ZNF277, CALR,
RHCG, EHF, BPGM, CD82, PKP1, BIK, S100A12, CCL18, SH3YL1, PRSS21, SNRPD2, IFNG, SEL1L3, CD79B, UBASH3A, DUSP2, NEU1, MMP8, CDK14, STK26, IL18, GADD45A, PTK2B, ATP13A3, SERPINB7,
CD52, ANXA1, LSP1, AUTS2, RAB13, PFDN5, GPRC5A, FUCA1, VEGFC, ALDH2, BUD31, ARHGAP22, CIAO3, CD27, FIS1, ARL8B, TPM4, LGALS3, CD151, ATF7IP, NPR3, POLG2, KLK7, ZNF430, TREM1,
POU2AF1, TIAL1, MSMO1, CITED1, CST6, CKS2, MRPL40, IDI1, RPS27L, EYA2, PRKCQ, RELB, CD40, TG, ZC3H12A, SPRR2B, CRYM, MMP14, CD69, HOXC10, WFDC2, CRLF1, FTH1, ALOX15B, TPST2,
RPL36, ATP6V1D, TIMM9, JUNB, PLA2G2D, S100A11, E2F2, UPK1B, SIX1, RBM3, CLDN7, RIC8A, KRT34, PEA15, KRT81, EPHA4, VTCN1, JMJD6, TSPO, TBL1X, GTPBP8, CYP24A1, CDC37L1, BLNK, SFN,
TRIB2, BCL2A1, CEACAM6, ELF5, MICAL2, GPNMB, BPI, PRPF18, PIP5K1A, ALOX5AP, H2BC5, TNFSF9, RRAS, UXT, CXCL5, FHIT, PDE4DIP, PAK1, ERCC1, MAX, TAGLN2, KRT13, LDHB, STAT4, REXO2

Link: https://ncbi.nlm.nih.gov/gene/57619
